Organism: Homo sapiens
Source: Harmonizome dataset LINCS L1000 CMAP Signatures of Differentially Expressed Genes for Small Molecules
Set type: small molecule perturbation
Association: gene-small molecule associations by differential expression of gene following small molecule perturbation
Measurement: gene expression by L1000 assay

Increased expression (85):
DAB2, CDKN1C, RHOBTB3, ENPP2, 1060P11.3, EIF4A2, STK26, HMGCS2, GPATCH8, HSPD1, BAG3, MT1F, HSPA8, EGFR, A2M, EGF, UBB, IGFBP5, MFAP3L, PEX11A, MAP2K6, SFRP1, NUCB2, TPBG, KCNJ2,
COL4A3, FAS, UGCG, GOLGB1, TSPAN7, PPP1R3C, EIF2S3, GSTA1, BDH2, HSPH1, LAMP1, CRYZ, XBP1, ACSM3, NFAT5, TPD52L1, NFE2L1, PTGER4, MAP7, ZNF451, MME, AHSA1, DYNLT3, LPAR1, AMFR,
BBX, SCGB2A1, FAM171A1, TSPYL5, ARHGEF7, NBR1, TMT1A, RASSF2, ELAPOR1, TMEM47, CPEB1, ADIRF, UGT2B17, COBL, DEFB1, RETREG1, HSPB8, AGR2, MT1E, DCN, JAM3, NUDT9, GDF15, CAMK2N1, STC2,
HSP90AB1, ZKSCAN1, TOMM34, FXR1, ZBTB20, MYL6B, ZMAT3, AFF1, TOB1, HLA-C

Decreased expression (48):
- PRSS2 (serine protease 2)
- CDC45 (cell division cycle 45)
- SYNGR3 (synaptogyrin 3)
- HLA-DQA1 (major histocompatibility complex, class II, DQ alpha 1)
- CORO1A (coronin 1A)
- SRM (spermidine synthase)
- AMDHD2 (amidohydrolase domain containing 2)
- S100A9 (S100 calcium binding protein A9)
- PRKCD (protein kinase C delta)
- PNP (purine nucleoside phosphorylase)
- POSTN (periostin)
- SERPINE1 (serpin family E member 1)
- PXMP2 (peroxisomal membrane protein 2)
- TM4SF1 (transmembrane 4 L six family member 1)
- MMP7 (matrix metallopeptidase 7)
- TUBA4A (tubulin alpha 4a)
- LAPTM5 (lysosomal protein transmembrane 5)
- TNFRSF12A (TNF receptor superfamily member 12A)
- EMP1 (epithelial membrane protein 1)
- CLEC2B (C-type lectin domain family 2 member B)
- MMD (monocyte to macrophage differentiation associated)
- PLN (phospholamban)
- STUB1 (STIP1 homology and U-box containing protein 1)
- FEN1 (flap structure-specific endonuclease 1)
- NID1 (nidogen 1)
- NREP (neuronal regeneration related protein)
- THBS1 (thrombospondin 1)
- EML3 (EMAP like 3)
- NEFL (neurofilament light chain)
- NFKBIA (NFKB inhibitor alpha)
- CKLF (chemokine like factor)
- INHBA (inhibin subunit beta A)
- FKBP11 (FKBP prolyl isomerase 11)
- IER3 (immediate early response 3)
- PYCR1 (pyrroline-5-carboxylate reductase 1)
- TWF2 (twinfilin actin binding protein 2)
- EIF5A (eukaryotic translation initiation factor 5A)
- IFRD2 (interferon related developmental regulator 2)
- JAG1 (jagged canonical Notch ligand 1)
- RAD51C (RAD51 paralog C)
- HLA-DQB1 (major histocompatibility complex, class II, DQ beta 1)
- CCL2 (C-C motif chemokine ligand 2)
- SNAI2 (snail family transcriptional repressor 2)
- CCL5 (C-C motif chemokine ligand 5)
- FABP4 (fatty acid binding protein 4)
- EIF4EBP1 (eukaryotic translation initiation factor 4E binding protein 1)
- SULF1 (sulfatase 1)
- LST1 (leukocyte specific transcript 1)

Gene list: BRD-K65182930_NVP-AUY922_SKBR3_24_h_3.33_um
